Gene set: A549 AZD1480 10UM 24H
Species: Homo sapiens
Database: Enrichr library Sciplex Drug Perturbation Signatures 2025
Set type: genes differentially expressed after treatment with a drug or compound
Resource: https://jaspar.elixir.no/

Up-regulated or higher (499):
TPCN1, FGD6, SLC35F3, SDF2, FBXW11, TMEM106B, SFTPA2, RPLP1, ZNF226, SERF2, POLR2L, ATP8B1, RHOQ, ABHD3, FTL, ATP6AP2, CAMK1D, ADAM10, CREBBP, BTG1, ITGB5, GALNT11, BRWD1, IKBIP, CLMN,
ABLIM1, MAGED1, PABPC1, ZNF33B, RNASEK, CHD9, NSD1, PAIP1, GCLM, ZNFX1, KRT8, SHTN1, RSL24D1, ALDH3A1, FNIP1, MLF2, TBC1D5, SPECC1, ABHD2, ESYT2, ANXA13, AFF4, EPB41, ZDHHC5, LDLR,
MINDY2, DCAKD, GCNT2, ZMAT3, DOCK5, YIPF1, LRP10, FAM120A, NCOA1, PALLD, ETV6, NUDT5, GCLC, AHNAK2, UBC, PRKAR2A, DHRS3, GINM1, NTN4, ACCS, DPP8, HECW1, IGFBP3, MUSK, COPA,
TM9SF2, ARMH1, PHAX, RIN2, CDK12, HIF1A, MAP3K13, IL6R, CHORDC1, APOBEC3C, NQO1, MGLL, CNTNAP3, FAT1, CCDC93, IGFBP6, MMP24, TBC1D32, KANSL1, EEF1A1, PCNX2, YWHAB, NSRP1, DSTN, DUSP4,
PHPT1, PPP1R9A, TAX1BP1, ACER2, BTN3A3, TFRC, FBXL5, TAOK3, RPL5, STK38, CCNG1, CSNK1A1, PRKCSH, AGTPBP1, MAN1A2, SPATS2L, DSPP, RCBTB1, MBD5, STAM, CST3, SLC2A3, RPS14, FDFT1, ARL15,
CCDC90B, BMPR1B, ETNK1, MAST4, PIGL, ALCAM, ETFA, RNF220, ST3GAL5, GGA3, RPS5, RTN4RL2, H2AC6, SEMA4G, ATXN3, AFF1, MARCKS, INPP4B, FDXR, SQSTM1, FBXO22, CYFIP2, COL4A6, DZIP1, ST8SIA4,
TKT, ERRFI1, TNFSF15, GDE1, PBX1, ATP6V0E1, SPATA17, RNF130, S100A10, MAPK14, PHACTR2, FBXW5, PPP6R2, BABAM2, OST4, USP9X, MRTFA, ZMYM4, WDSUB1, UNC13B, RGS17, CD82, HSPA4L, ALDH3A2, RPS9,
CPPED1, RPL27A, CLU, CUEDC1, NT5C2, TTC17, SERPINE1, LITAF, BCAS1, FAM107B, IGSF11, SELENOF, NR2F6, PAPPA, GIGYF2, IFT74, UBL4A, TMOD3, GALM, AKR1C2, PCED1B, NUAK2, FRK, MAP1B, LRRC75A,
TIMP2, RORA, PHB1, TM7SF3, RPL34, C1RL, NBEAL1, TMEM156, PRDX1, GOLM1, CHKA, OSBPL9, BAZ2B, AUTS2, ZBTB20, METAP2, PRR14L, TAMM41, ZXDC, CCNI, CES2, WNT7B, MLXIP, LRRFIP1, RPS19,
AKAP13, PTPRK, GDF15, SLC7A5, FBXL2, ELF3, TP53INP1, HEATR5A, TFPI2, CASK, SEC24A, SLC7A11, IGFBP4, NRCAM, CDC50A, RPL13A, PLS3, HMGN3, PSME4, PRAG1, RFX7, HSDL2, DSG2, SUPT6H, RIOK3,
RAB1A, ARHGAP9, STOM, SAMD4A, ASCC1, GNAI1, ABCC1, KITLG, NR3C1, SENP6, GMDS, PLCB1, TSPAN3, EYA4, LAPTM4B, TNFAIP8, CDC73, ARSD, ELMO1, PDE3A, CELSR2, RRM2B, TRIM66, MLPH, RPS7,
H3-3B, PLPP1, ZBTB4, RC3H1, TIGAR, TP53I3, TAPBP, SREK1IP1, PARD3B, TRIML2, PKD1L2, NDUFS6, IMMP2L, USP43, EGFR, FLYWCH1, AREG, THSD4, ZNF397, KIAA0319, NFATC3, KANTR, SLC25A13, MAML2, PI4KB,
COL5A2, HEXA, ZC3H12C, PRNP, BCL2L1, CD9, NPEPPS, SLC12A2, RPS6, TEAD1, RBFOX2, GPC1, RPS27A, CORO1B, MARK3, VPS28, IFT81, PROCR, MED27, GSTP1, ARHGAP5, MGST3, USP8, MPG, UBE2H,
ELOVL7, ATXN7L1, MAVS, STXBP1, ALDH3B1, EPHX1, NSMCE1, FNBP1, GLIS3, SMG5, NRG1, TPM2, PAWR, SLC25A3, ZKSCAN5, MEGF9, TNS3, PTPRJ, RBMS2, ABL2, ITM2B, VPS41, HRNR, NADSYN1, CSNK1G1,
TMPRSS4, SLC38A10, ACYP2, KRT19, FXYD2, PLEC, ARHGAP18, CALD1, TLN1, MYL6, HSD17B14, SYT1, BRMS1L, WDR37, RPS16, MAP4K3, HMGCS1, TRIO, QKI, TM9SF3, SEMA3A, RNF145, MDM2, DRC8, KIAA0319L,
PRSS23, RPL12, CA12, PLCL2, GULP1, ABTB3, ZNF425, RAB10, PTMS, PRSS3, ENSA, RPS4X, ARHGAP29, PHLDA3, TNFRSF10B, PLD5, CD81, ABR, GRINA, XPC, PPM1H, PGPEP1, CYB5B, P2RX4, RTN4,
MAPK10, LGR4, KLHL5, TFPI, PSPH, TM4SF18, ANKRD28, COL4A5, DDB2, BACE2, POLH, NBR1, CRIM1, PTPRM, COX6A1, ANXA7, RPS2, PHF14, AKR1C3, MICU1, PIGO, PERP, FGD4, SLC35F5, TP63,
BCLAF3, RGS20, SP100, DUSP3, SESN2, CLPTM1, UBAP2, ZSWIM6, ATE1, DYNC1LI2, GSK3B, ATRN, SPATA6L, SLFN5, AHNAK, MYOF, GPAA1, PLEKHA6, RPL30, GCC2, CYP4F3, UTY, CD46, TSKU, FOXO1,
NIPAL3, AAK1, STAT1, HBP1, CTSD, BCAP29, ELOB, RAB11FIP1, ASAP1, TXNRD1, ALDH1A1, NFAT5, PTPN14, PIGF, PTBP3, MYO1B, PLCD3, S100A4, BTF3L4, BAX, TLE5, FAU, RPS23, RPL27, LAMA5,
INHBB, ARFGEF1, MED29, MEIS2, ANXA1, CRTAP, SCGB1D1, PACRGL, REV3L, RNF43, GRIN2B, NEDD9, PPM1D, TMEM135, ASH1L, KDM5B, PUS7L, SMAD3, SPTBN1, S100A6, TNFRSF10A, MYEOV, KRT18, MYH9

Down-regulated or lower (500):
ABCC2, ABCC3, ACACA, ACAP2, ACLY, ACSL3, ADCY8, AFDN, AFG2A, AGAP1, AGO2, AHI1, AKAP10, AKR1B10, AKT3, ANKFY1, ANKRD17, ANLN, ANP32B, AP1G1, AP2B1, APBB2, AREL1, ARHGAP11B, ARHGAP26,
ARID2, ARL6IP1, ASPH, ASPM, ASXL1, ATAD2, ATAD5, ATM, ATN1, ATP1B1, ATP1B3, ATXN2, AUH, AURKA, BAZ1B, BCL3, BDP1, BICC1, BICD1, BLM, BRCA1, BRIP1, C5, CACNA1D, CADM2,
CALU, CAMSAP2, CASP8AP2, CBFB, CBX5, CCDC14, CCDC57, CCDC88A, CCNY, CD44, CDC27, CDC42BPA, CDC42BPB, CDK5RAP2, CDKAL1, CENPE, CENPF, CENPK, CENPP, CEP112, CEP128, CEP152, CEP192, CERS6, CHD7,
CHD8, CKAP4, CLASP2, CLIP2, CLSTN1, CLTC, CLYBL, CMIP, CMSS1, CNOT10, CNTN1, CNTNAP3B, COA1, CP, CPT1A, CSE1L, CSNK1D, CSNK2A2, CTDSPL2, CUX1, CYP24A1, DAG1, DCBLD2, DDX46, DENND1A,
DENND4A, DENND4C, DEPDC1B, DHDDS, DIAPH2, DIAPH3, DIS3L, DKC1, DLG5, DNA2, DNAJC1, DNAJC5, DNAJC7, DNM1, DNMT3A, DOCK10, DOCK4, DTL, DYM, DYRK1A, ECT2, EFCAB14, EFNA5, EGLN1, EHBP1,
EHMT1, EIF3A, ELF2, ELL2, EMC3, EML4, ENO1, EPAS1, EPB41L5, ERC1, ETF1, EVA1C, EXOC6B, FAF1, FAF2, FANCA, FANCI, FANCL, FAR1, FBL, FBXO11, FBXO17, FGB, FILIP1, FMNL2,
FN1, FNDC3B, FOXK1, FOXK2, FOXM1, FOXP1, FUS, GABRB3, GALNT15, GAPDH, GAREM1, GART, GBE1, GFOD2, GFPT1, GINS1, GLCE, GLG1, GNA12, GNB1, GNG12, GPATCH4, GPATCH8, GPCPD1, GPRC5A,
GRAMD1A, GRAMD1B, GSE1, GSTCD, H4C3, HDAC8, HDGF, HDGFL3, HEATR1, HECTD1, HECTD4, HELLS, HIPK2, HJURP, HM13, HNRNPD, HS2ST1, HSP90AA1, HSP90AB1, HSP90B1, HSPA9, HSPD1, ICE2, ID1, IGF2BP3,
INVS, IPO7, IQCB1, IQGAP1, ITGA6, ITGAV, ITGB1, JPT1, KANK1, KANSL2, KCNT2, KDELR1, KIAA1328, KIF18B, KIF23, KIF4A, KIFC3, KNTC1, KRT81, KYNU, LAMB1, LATS1, LCLAT1, LLGL2, LPGAT1,
LPP, LRIF1, LRP8, LRPPRC, LRRK1, LTBP4, LUC7L3, MACROD2, MAGT1, MAP3K20, MAP4, MAP7, MASTL, MBTD1, MCM4, MCM6, MCM8, MCU, MED13L, MEF2A, MELK, MIPOL1, MIS18BP1, MKI67, MMS22L,
MTCL1, MTCL2, MTHFD2, MTUS1, MUC5B, MYO19, MYO1E, NAA25, NAP1L1, NCAPG2, NCEH1, NCOA3, NCOR1, NDUFAF2, NEO1, NF1, NFIA, NHSL1, NLN, NOL10, NOSTRIN, NPAS2, NPLOC4, NPM1, NR4A1,
NR6A1, NRF1, NSD2, NTRK3, NUCKS1, NUFIP2, NUP107, NUP153, NUP160, NUP205, NUP98, OLA1, OSMR, P4HB, PACS1, PAFAH1B1, PAQR5, PARD3, PARN, PARPBP, PCDHB16, PCM1, PCSK5, PDE10A, PDE4B,
PDE4D, PDE7B, PDE8A, PDIA3, PDS5A, PGK1, PHC3, PHIP, PIBF1, PIK3C2A, PIR, PITPNA, PKN1, PKP4, PLA2G4A, PLAUR, PLEKHA5, PLEKHH2, PLOD2, PMEPA1, PMM2, POLA1, POLE2, POLK, PPIB,
PPM1G, PPP1R21, PPP3CA, PPP4R1, PPP6R3, PRC1, PRIM2, PRKCA, PRKDC, PROC, PRPF6, PRRC2C, PSD3, PSEN1, PTGES3, PTK2, PTPN12, PTPRF, PTPRG, PUM2, PUM3, R3HDM1, RABL6, RAD51B, RALGAPA1,
RALGPS2, RAPH1, RASAL2, RB1, RBL1, RBM39, RERE, RFWD3, RHOBTB1, RHPN2, RNF213, RNF4, ROCK2, RPL23, RRBP1, RSPO3, RTN3, SAE1, SCAF11, SCFD1, SEC11A, SEC14L1, SELENOI, SEPTIN6, SEPTIN7,
SEPTIN9, SERPINA2, SETBP1, SGPP1, SH3D19, SH3PXD2A, SH3PXD2B, SHANK2, SIK3, SIN3A, SLA2, SLC22A3, SLC23A1, SLC39A11, SLC3A2, SLC6A6, SLX4IP, SMAD2, SMC3, SMC4, SMC5, SMCHD1, SMG1, SMIM44, SMOC1,
SMOX, SMYD3, SNAP25, SNRPA, SNRPB, SNTB2, SON, SPATS2, SPC25, SPIDR, SRBD1, SRP54, SRPK1, SRRM2, ST3GAL2, ST6GAL2, SUPT16H, SYNRG, TACC3, TADA2A, TAF15, TALDO1, TANC2, TBC1D14, TBC1D22A,
TBC1D8, TBL1X, TBX18, TCERG1, TCF20, TCF7L2, TENT2, TET3, TGOLN2, THRB, THSD7A, TK1, TM4SF20, TMEM245, TMEM63A, TMPO, TNRC6A, TNS4, TOP2A, TPM3, TPR, TPX2, TRAF3, TSC2, TSEN2,
TSPAN14, TTC28, TTF2, TUBA1B, TUBB, TUBD1, TUBGCP5, UACA, UBA2, UBE2E2, UBE2O, UBE2R2, UBE3C, UGGT1, UGGT2, UPF2, USP34, USP37, USP42, USP47, USP53, USP6NL, USPL1, VCAN, VCL,
VMP1, VPS13A, WAC, WDHD1, WDR35, WDR62, WIPF1, WNK1, WWOX, XPO1, XRCC5, YWHAQ, ZCCHC7, ZFAND3, ZFC3H1, ZNF106, ZNF146, ZNF148, ZNF236, ZNF609, ZNF638, ZNF652, ZNRF3, ZRANB3, ZZZ3
